# UBE2L3

Organism: Homo sapiens
Source: Harmonizome dataset LINCS L1000 CMAP CRISPR Knockout Consensus Signatures
Set type: gene perturbation
Association: gene-gene associations by differential expression of gene A following perturbation of gene B
Measurement: gene expression by L1000 assay

ubiquitin-conjugating enzyme E2L 3. The modification of proteins with ubiquitin is an important cellular mechanism for targeting abnormal or short-lived proteins for degradation. Ubiquitination involves at least three classes of enzymes: ubiquitin-activating enzymes (E1s), ubiquitin-conjugating enzymes (E2s) and ubiquitin-protein ligases (E3s). This gene encodes a member of the E2 ubiquitin-conjugating enzyme family. This enzyme is demonstrated to participate in the ubiquitination of p53, c-Fos, and the NF-kB precursor p105 in vitro. Several alternatively spliced transcript variants have been found for this gene. [provided by RefSeq, Sep 2009] (NCBI Entrez Gene Database, 7332)

Increased expression (250):
GAPDH, MAMLD1, EIF5A, CXCL13, PDIA3, COL11A1, KDM5D, ORM1, CCNF, GNAS, SYT1, HMGB2, ODC1, STK26, KCNS3, HIRA, GATA3, RIPOR2, MICAL2, CFB, CCL19, LPIN1, DSP, MMP9, INSIG1,
DNAJA3, EIF1AY, CXCL10, F3, IFITM1, KRT18, GARS1, ATP10B, CASP2, NAT1, NUSAP1, SERTAD2, HPRT1, NUDT4, KLHL9, ENC1, PGGHG, CYP27B1, PRKAR2B, TNS3, HK2, THBS1, DHCR24, MAT2B, LRRC15,
RNPS1, GATA2, NOX1, APOA1, ADAMDEC1, CD2, MLLT3, LMNB1, ISG15, SLC35F2, CXCL2, PLXNA1, ACOT9, ALOX15B, IKBKE, COMP, NAV2, PTPRO, COL10A1, STMN1, TNFSF10, RPP38, TTK, SOCS1, SELL,
TMEM131L, IFIT5, HSPA1A, CKS2, PRKCZ, TNIP1, CHIC2, ITK, ACP2, DACH1, NEAT1, TARP, MSMO1, PRSS8, SERPINA1, RSAD2, TNFSF4, CDC42EP3, ING3, CD52, CEACAM6, VIPR1, PI3, CKAP4, ZBTB18,
RAD23B, GLS, CCNA2, DPYSL3, P2RY13, FUCA1, E2F3, JADE2, HIVEP1, ACAT2, SOWAHC, KRT19, LTB, CDC42, NUAK1, IFI6, CTDSP2, POLR2D, MRPS30, PARP12, SLC38A1, PODXL, SUSD4, MPHOSPH10, FST,
DDX3Y, TMPO, GARRE1, SELENBP1, CD177, CHIT1, PRDX4, IDO1, PIP4K2C, HNRNPM, NKX3-1, CXADR, CKAP2, SCD, BRD4, CD9, GGH, CYP2B6, UBP1, HLA-DQA1, SYNGR3, GFOD1, SFTPA2, CEMIP, ZNF264,
NOTCH1, ZNF587, IL6ST, CMAHP, FABP1, CCNE2, CHD7, ITPR3, SNRPG, LSS, ANGPT1, CCDC85B, ZNF652, AKAP8L, ZG16, CCL20, KRT6A, ACP3, CBX3, CREB1, PHLDA2, IRX5, MIR22HG, MAOA, FOS,
NEDD9, TRIM13, DBF4, PHACTR2, RAD21, GZMK, DNAJC12, DHCR7, SLC26A3, IL7R, PCLAF, ATP13A3, MBOAT7, L1CAM, ANXA3, AKAP9, ATP5PF, FPGS, MAD2L1, ITGAV, ALB, CDC45, CNTNAP2, PDCD10, GAD1,
EGFL6, ACOT7, DNAJB6, LTN1, COL2A1, SPINK2, CNOT4, RBM48, PRPF40A, TIMM22, ICOS, DDIT3, GPI, DCLRE1C, ETS1, MAEA, CDK11A, IFIT2, AIM2, ENTPD4, HSD11B2, SIRT3, MARCHF6, TENT4A, COL16A1,
FBXO41, DCK, TNFSF13B, ATP5MF, KLF2, STAM, PTTG1, ADGRE1, ENPP1, DHFR, CD27, SYCP2, SHTN1, ZFPM2, EFNA1, APOH, DNAJA1, TIMP3, RACGAP1, CCNT1, TUT7, RAB2A, MSL2, APOA2, RHOBTB3

Decreased expression (250):
TUBB6, AKR1B10, SLC4A4, SLC18A1, GATM, SLPI, EEF1A2, HSPA2, PIR, HSPB8, CD93, TPPP3, AHNAK2, CXCL5, TMEM47, CHEK2, SYNM, CXCR4, GJA1, DES, TIMM9, DEFB1, SRGN, EML1, ABCA8,
PRUNE2, ALDH1A1, ALDH3A1, EDNRB, PSCA, IGFBP4, CYBA, PRAME, KYNU, ENPEP, KLK6, ID4, ASRGL1, SCGB2A1, GALC, MYRF, C14orf132, IDH2, ID2, AKR1C3, CA12, THBD, PDLIM3, STUB1, CD40,
NPTX2, GOLGA8H, RAB40B, COX7A1, MATN2, MUC16, MNAT1, IMPA2, KLHL41, CYP1B1, WNT5A, PDGFD, NELL1, APOLD1, GPM6B, MCAM, MYBPC1, AMZ2, IGFBP5, CAV2, ANXA1, ITM2A, MMP10, SNAPC1, CDCA4,
ADAMTS5, DEPTOR, DMAC2L, TMEM100, SRPX, CDR2L, PLN, TSPAN7, TUBA1A, PALMD, IPO13, SPA17, NMB, OXA1L, PRTN3, PLP2, SIRPA, MGP, PIGB, LGALS1, SLC38A6, LMO2, VLDLR, RGCC, ACTG2,
ADGRG2, KLK8, UBR7, CLEC11A, COL15A1, MPZL2, AHR, ETV5, RNASE1, CFH, SPP1, ADAMTS1, TESC, SPATA7, S100P, ADGRL2, TAC1, UPK1B, LY6D, DDX11, PRKD1, GRAMD1C, MTHFD1, ITM2C, GEM,
SORBS1, MSX1, CST1, VTI1B, LARP6, THSD7A, CPQ, KIAA0930, PNMA2, HOMER1, TPM2, GNAQ, MMP7, TNFAIP6, CAV1, TCTN1, LYPD1, PROCR, AP1S2, YBX3, COPS7A, AKAP12, FHL1, GYPC, COXFA4L2,
PCGF2, TST, IGFBP6, CNN1, FCGBP, ATP6V1D, TMEM231, ACTR10, BAMBI, NIPSNAP1, TM4SF4, CD14, CFDP1, SERPINE2, ACADVL, SRPX2, TRIM9, WWTR1, SMPX, ADRA2A, ANXA10, ATP1A2, TBXA2R, OPHN1, SDC2,
EEF1D, KRT13, NPAS2, PDE4B, GAS1, MYLK, OPN3, IMPDH2, HBEGF, COQ9, PLTP, MRPS16, DYNC1H1, SLN, ARMCX2, MUC5B, VAV3, LAMA4, MYH2, DZIP1, UCHL1, HSDL2, AGR2, SPARCL1, MPST,
ARID4A, PFKP, MKKS, MKNK1, STEAP1, ACTN2, IFT27, PLAAT3, FKBP3, CLEC3B, HTATIP2, TGFBI, TSPAN8, TSEN2, QPCT, PDLIM5, TTN, ELANE, SELENOW, SLC16A4, UGT2B28, FMO1, TMEM230, CFD, B9D1,
SERPINB1, CNDP2, MS4A6A, NSG1, PLA2G4C, ETFDH, MEIS2, ARL3, ELF3, BHLHE41, EMX2, F13A1, LYZ, DAPK1, DAAM1, NOTCH3, CTBP2, RNASET2, SAMM50, IGFBP3, FCGR2A, METRN, PTEN, GPR37, SIK1

Link: https://ncbi.nlm.nih.gov/gene/7332
